DVL1
Homo sapiens, Harmonizome dataset CM4AI KOLF21J CRISPRi Gene Perturbation Atlas

dishevelled segment polarity protein 1. DVL1, the human homolog of the Drosophila dishevelled gene (dsh) encodes a cytoplasmic phosphoprotein that regulates cell proliferation, acting as a transducer molecule for developmental processes, including segmentation and neuroblast specification. DVL1 is a candidate gene for neuroblastomatous transformation. The Schwartz-Jampel syndrome and Charcot-Marie-Tooth disease type 2A have been mapped to the same region as DVL1. The phenotypes of these diseases may be consistent with defects which might be expected from aberrant expression of a DVL gene during development. [provided by RefSeq, Jul 2008] (NCBI Entrez Gene Database, 1855)

Set type: gene perturbation
Association: gene-gene perturbation associations by differential expression of gene A following perturbation of gene B
Measurement: gene expression by RNA-seq

Increased expression (261):
ABCC9, WNT3A, TM4SF1, SMARCD1, PGBDF, UPB1, RASA4B, ZBTB47, DUSP12, DUSP19, VSTM2B, ZNF560, AIFM3, MILR1, FGL2, NAPSA, EQTN, SLC6A5, NPAP1, AKAP14, GPR55, SLC26A4, ROBO4, SDR9C7, LRRTM2,
IGFL4, NXPH4, PAX8, PAX2, KCNIP3, CRH, FABP12, DLL4, SHD, MUC22, STOML1, MDH1B, ATOH8, ATOH1, DIO1, BMP5, KCNIP2, MOGAT1, PAX5, CSMD3, NOL3, RSPO3, OPRL1, NUGGC, SHCBP1L,
KCNRG, ARHGEF15, DRP2, PTGER2, FSCN3, PGBD4, SPMIP9, CLDN16, ALX3, ADGRG3, KRT80, SMLR1, APOBEC3H, ACSL5, NHLH1, ASB9, XKRX, CD70, GATA3, GPX2, ST6GALNAC2, IRF2-DT, DUSP13B, C17orf113, CFAP97D2,
TEX55, ODAPH, FLACC1, KASH5, CBLIF, CCN3, H2BC1, SPATS1, SLC22A8, MLANA, CALCA, OLAH, ZSWIM2, ZBTB16, TLE6, GABRB2, ACOT1, SMPDL3A, RAET1G, P2RY2, COL19A1, FER1L6, MSX2, BHLHA9, CSAG3,
SMCP, SOAT2, PRG3, WNT9B, GPR83, TAS1R1, SAMD15, CACNG2, PIWIL2, LYLDT1, IAPP, ENPP6, TMC8, CARD6, MR1, DYDC1, LRTM2, CSTA, CST9, PKHD1L1, LRRIQ3, SPO11, HKDC1, C16orf78, CLEC4D,
ABCG8, GNA15, C9orf57, SLC24A4, INHA, PTGDS, TMIGD3, ACSM4, CSPG4, KRT17, GABRQ, GBA3, IL17REL, PSKH2, ALDH3B1, ENTPD2, XIRP2, TP63, IDI2, EFCAB12, KLHL10, GPR150, MEIS1, HLA-DMB, HPGDS,
PCSK1, CXorf58, SCNN1B, CLEC9A, PCDHGA4, PCDHGA7, GOLGA8H, LMOD2, TEKT2, CDK20, GRIN3A, EMILIN3, EGR3, CTXN2, TF, GJC2, TGM3, FCGR3B, TMEM52B, NEUROD2, DNAH2, C5orf46, CHRDL2, ICAM4, IFITM10,
PADI3, RASGRF1, SPDEF, TMC3, CHRNB4, KIAA1755, ANKRD44, DDX53, SGCA, CAMK1G, ACRBP, SCIN, CHP2, FITM1, SULT1C4, CGA, PARP15, ANKRD1, CIB3, FRMPD1, ADGRF1, ABCA13, HACE1, PBX2, ACOT6,
TCEANC, CFAP96, LYPLA2, CPOX, DYNLT2, NISCH, KLRG1, STOML2, CYB561D2, ATP8A2, CLDND1, CD79B, ACSM1, MAMLD1, GUCA1B, DUSP6, BLMH, DLL1, CANT1, RPS6KA1, NADK2, CDK14, HIF1A, KMT5C, PNMA8B,
KCTD21, SH2D4B, TUBA1C, ZKSCAN8, G0S2, TLK2, UBXN8, KIF23, MIMS1, BBOF1, FAM171B, NIPSNAP3B, CACNA1A, NUCB2, ITPK1, PCYOX1, H2AZ1, CNPY3, B4GALT1, MARVELD2, ARHGEF7, FBXW5, RMI2, COQ5, MRPS26,
ST6GALNAC5, PSMC4, CLIC4, CALHM2, SAFB, HINFP, KIF20B, HNRNPLL, GPATCH3, ZNF382, GABPB1

Decreased expression (123):
- SLC44A4 (solute carrier family 44 member 4)
- FSTL3 (follistatin like 3)
- JPH2 (junctophilin 2)
- RNF150 (ring finger protein 150)
- FRS3 (fibroblast growth factor receptor substrate 3)
- LOC124902436 (talanin)
- GAL3ST4 (galactose-3-O-sulfotransferase 4)
- C14orf93 (chromosome 14 open reading frame 93)
- TNFRSF19 (TNF receptor superfamily member 19)
- HCN2 (hyperpolarization activated cyclic nucleotide gated potassium and sodium channel 2)
- ZNF284 (zinc finger protein 284)
- SCN2A (sodium voltage-gated channel alpha subunit 2)
- TNS2 (tensin 2)
- ADAD2 (adenosine deaminase domain containing 2)
- CLCN1 (chloride voltage-gated channel 1)
- GRPR (gastrin releasing peptide receptor)
- SPOCD1 (SPOC domain containing 1)
- TDRD1 (tudor domain containing 1)
- NUDT2 (nudix hydrolase 2)
- SHISA7 (shisa family member 7)
- SERPINE1 (serpin family E member 1)
- RAI2 (retinoic acid induced 2)
- SCIMP (SLP adaptor and CSK interacting membrane protein)
- AQP4 (aquaporin 4)
- C1QTNF1 (C1q and TNF related 1)
- MXRA5 (matrix remodeling associated 5)
- WASHC3 (WASH complex subunit 3)
- PRUNE1 (prune exopolyphosphatase 1)
- RSPH1 (radial spoke head component 1)
- OCA2 (OCA2 melanosomal transmembrane protein)
- MARCHF10 (membrane associated ring-CH-type finger 10)
- MLN (motilin)
- IGSF23 (immunoglobulin superfamily member 23)
- GABRR1 (gamma-aminobutyric acid type A receptor subunit rho1)
- ETFBKMT (electron transfer flavoprotein subunit beta lysine methyltransferase)
- SLC17A7 (solute carrier family 17 member 7)
- CNGB3 (cyclic nucleotide gated channel subunit beta 3)
- JSRP1 (junctional sarcoplasmic reticulum protein 1)
- AGER (advanced glycosylation end-product specific receptor)
- HPSE2 (heparanase 2 (inactive))
- NDST1 (N-deacetylase and N-sulfotransferase 1)
- ATRAID (all-trans retinoic acid induced differentiation factor)
- BTG3 (BTG anti-proliferation factor 3)
- BET1L (Bet1 golgi vesicular membrane trafficking protein like)
- WDR55 (WD repeat domain 55)
- SELENOI (selenoprotein I)
- MPP1 (MAGUK p55 scaffold protein 1)
- NPIPB6 (nuclear pore complex interacting protein family member B6)
- APOBEC3F (apolipoprotein B mRNA editing enzyme catalytic subunit 3F)
- LGR6 (leucine rich repeat containing G protein-coupled receptor 6)
- ARID5B (AT-rich interaction domain 5B)
- SV2A (synaptic vesicle glycoprotein 2A)
- TMEM121B (transmembrane protein 121B)
- AKAP5 (A-kinase anchoring protein 5)
- BAG6 (BAG cochaperone 6)
- KBTBD2 (kelch repeat and BTB domain containing 2)
- MCAT (malonyl-CoA-acyl carrier protein transacylase)
- SON (SON DNA and RNA binding protein)
- TMEM186 (transmembrane protein 186)
- DENND5A (DENN domain containing 5A)
- NOMO2 (NODAL modulator 2)
- FBXO8 (F-box protein 8)
- TOGARAM1 (TOG array regulator of axonemal microtubules 1)
- MBD3 (methyl-CpG binding domain protein 3)
- MYO1D (myosin ID)
- SATL1 (spermidine/spermine N1-acetyl transferase like 1)
- DYNLL1 (dynein light chain LC8-type 1)
- DUOX1 (dual oxidase 1)
- RNF128 (ring finger protein 128)
- EHBP1L1 (EH domain binding protein 1 like 1)
- SPATA17 (spermatogenesis associated 17)
- UGT3A1 (UDP glycosyltransferase family 3 member A1)
- USP15 (ubiquitin specific peptidase 15)
- HYI (hydroxypyruvate isomerase (putative))
- TMEM165 (transmembrane protein 165)
- STXBP3 (syntaxin binding protein 3)
- RAD18 (RAD18 E3 ubiquitin protein ligase)
- C1orf52 (chromosome 1 open reading frame 52)
- PRAG1 (PEAK1 related, kinase-activating pseudokinase 1)
- HUNK (hormonally up-regulated Neu-associated kinase)
- SUSD4 (sushi domain containing 4)
- ANKFN1 (ankyrin repeat and fibronectin type III domain containing 1)
- ZNF570 (zinc finger protein 570)
- TM6SF1 (transmembrane 6 superfamily member 1)
- SLC15A2 (solute carrier family 15 member 2)
- ZNF287 (zinc finger protein 287)
- DOCK4 (dedicator of cytokinesis 4)
- ZC2HC1A (zinc finger C2HC-type containing 1A)
- C3orf38 (chromosome 3 open reading frame 38)
- ATG2A (autophagy related 2A)
- FMO5 (flavin containing dimethylaniline monoxygenase 5)
- BTF3L4 (basic transcription factor 3 like 4)
- NKAIN3 (sodium/potassium transporting ATPase interacting 3)
- MROH1 (maestro heat like repeat family member 1)
- POLE3 (DNA polymerase epsilon 3, accessory subunit)
- MICU2 (mitochondrial calcium uptake 2)
- PPP1R10 (protein phosphatase 1 regulatory subunit 10)
- KCNMB2 (potassium calcium-activated channel subfamily M regulatory beta subunit 2)
- FCGRT (Fc gamma receptor and transporter)
- DLGAP4 (DLG associated protein 4)
- LSS (lanosterol synthase)
- CACHD1 (cache domain containing 1)
- DAPK1 (death associated protein kinase 1)
- ZRANB2 (zinc finger RANBP2-type containing 2)
- NEU1 (neuraminidase 1)
- RMDN2 (regulator of microtubule dynamics 2)
- SHKBP1 (SH3KBP1 binding protein 1)
- AAMP (angio associated migratory cell protein)
- GPR160 (G protein-coupled receptor 160)
- CDC25A (cell division cycle 25A)
- ARHGEF5 (Rho guanine nucleotide exchange factor 5)
- ORC2 (origin recognition complex subunit 2)
- ARG2 (arginase 2)
- WDR83 (WD repeat domain 83)
- FSD1L (fibronectin type III and SPRY domain containing 1 like)
- OSMR (oncostatin M receptor)
- TIMM13 (translocase of inner mitochondrial membrane 13)
- SLC44A1 (solute carrier family 44 member 1)
- HTRA2 (HtrA serine peptidase 2)
- USP13 (ubiquitin specific peptidase 13)
- PPP1R15B (protein phosphatase 1 regulatory subunit 15B)
- ACTMAP (actin maturation protease)
- TP53INP1 (tumor protein p53 inducible nuclear protein 1)
